Organism: Rattus norvegicus
Source: Enrichr library DrugMatrix
Set type: genes differentially expressed in rat or human cells and tissues after a compound
Resource: https://ntp.niehs.nih.gov/drugmatrix/

Up-regulated or higher (291):
Aard, Abcb11, Abcc2, Abhd14b, Abtb2, Acadm, Acox1, Acox2, Acsl1, Acsl4, Adamtsl4, Adh1c, Adora3, Akap4, Akr1c14, Akr1d1, Alb, Aox1, Apcs, Apoa2, Apoa5, Apoc1, Apoe, Arl8b, Tat,
Atp1b1, Atp1b3, Atp5mc2, Avpr1a, Azgp1, Banf1, Barhl1, C17h6orf62-ps1, C1qa, C1qbp, Canx, Cavin3, Ccl22, Cd302, Cdc42, Cdc42ep4, Cdkn1a, Cdo1, Ceacam9, Cebpa, Ces1c, Chka, Cisd1, Clcn1, Cldn3,
Coa5, Copz1, Cox5a, Cp, Cpb2, Cpq, Cpt1a, Csde1, Cth, Ctsc, Ctsh, Ctsl, Ctss, Cxcl1, Cyb5a, Cyp1a1, Cyp2a2, Cyp2c11, Cyp2c22, Cyp2c6, Cyp3a23-3a1, Cyp4v3, Cyp7a1, Dars1, Ddx27,
Dhtkd1, Dmgdh, Dsp, Dstn, Dusp2, Ebp, Echs1, Eci3, Eif4ebp1, Emc3, Enc1, Enpp2, Ephx1, Ephx2, Ergic1, F5, Fah, Fgb, Fkbp5, Fmo1, Fmo3, Fmo5, Foxa3, Gabarap, Gdi2,
Ghdc, Gjb1, Glyatl2, Golga7, Got2, Gpha2, Gsta2, Gstm1, Gstt3, Hacl1, Hadh, Hal, Herpud1, Hmga2, Hmgcr, Hnrnpa1, Hnrnpk, Hoga1, Hoxa1, Hpn, Hsd17b12, Hsd17b2, Hsd17b6, HSD3B, Hspb3,
Icam1, Il2rb, Il6r, Il6st, Ip6k2, Itih3, Ivns1abp, Kansl2, Kcna2, Klf15, Klf9, Pnp, Klkb1, Kti12, Kynu, Lage3, Lamp2, Lcat, Ldha, LOC120101643, LOC679725, Lurap1l, Mag, Maob, Mat1a,
Mat2b, Mbd3, Mgst1, Minpp1, Mmp2, Mpdu1, Mrfap1, Mrps5, Mtch2, Muc17, Myadm, Myh9, Myo1b, Myo9a, Nedd4, Nipsnap1, Nlgn2, Npm1, Nptxr, Nr1i2, Nudt21, Nudt4, Olr1, Orm1, Osbpl9,
Otc, P4hb, Pabir1, Pccb, Pck1, Pdia4, Pecr, Perp, Pfkfb1, Pgap6, Pgrmc1, Pianp, Pigr, Pigu, Pkdcc, Pkp2, Plekhf1, Plg, Pnpla2, Polg2, Popdc2, Ppp2r1b, Prdx1, Prdx4, Prodh2,
Prpsap2, Psmc5, Psmd2, Ptgr1, Pttg1ip, Pxmp4, Rapgef5, Rdh16, Retreg1, Rexo4, RGD1561181, RGD1563521, Rhoa, Rnase4, Rnd2, Rnf5, Rrad, Rrp7a, S100b, Sap30bp, Sar1b, Sars1, Sc5d, Sdhb, Sds,
Sec22b, Selenoi, Selenop, Serp1, Serpina3c, Serpina3m, Serpina3n, Serpind1, Serpini2, Sert1, Setd1a, Sfr1, Shfl, Slc10a1, Slc22a1, Slc25a3, Slc27a2, Slc2a2, Slc31a1, Slc37a4, Slc38a2, Slc38a3, Slc6a13, Slc6a18, Slc7a12,
Slco1a1, Slk, Slpi, Smad5, Smim14, Snx3, Spcs3, Sqor, Srd5a1, Sstr2, Stard10, Stat3, Stradb, Suclg1, Sumo3, Suox, Taldo1, Tcp1, Timm23, Tln2, Tm4sf4, Tmbim6, Tmed10, Tmem176a, Tnf,
Tnfsf12, Tob2, Tor1aip1, Tsku, Ube2b, Ubqln1, Ugdh, Upb1, Uso1, Vdac3, Vmp1, Vps51, Washc5, Wdr83os, Zfp189, Zfp354a

Down-regulated or lower (309):
Abcc6, Acaa1b, Acaa2, Acadvl, Acly, Acta2, Adamts1, Adi1, Adipor2, Agpat2, Ahcy, Alad, Alas2, Aldh3a2, Amacr, Amfr, Ang, Ankrd13c, Apoa1, Apoo, Arap1, Arhgef19, As3mt, Aspg, Atf3,
Atp5f1a, Atp5f1c, Atp5f1d, Atp5mc1, Atp5mc3, Atp5mf, Atp5po, Atp6v0b, Bag3, Bckdhb, Bhlhe40, Bkgd, Bola1, Btf3, Btg2, C18h18orf32, C1h11orf98, C2, C3, C4bpb, C9, Ca3, Carhsp1, Ccl6, Cd63,
Cd74, Cdc50a, Cdh1, Cela1, Ces1e, Cfi, Ciao2a, Cib1, Cideb, Clp1, Clpx, Clta, Cmbl, Comt, Cops9, Cox7b, Cpeb4, Cstb, Cxcl12, Cxxc5, Cyp1a2, Cyp2e1, Cyp3a18, Cyp4f6, Dab2ip,
Dcxr, Decr1, Depp1, Diaph1, Dnajc15, Dnpep, Dram2, Ebpl, Eef1b2, Eef2, Ei24, Erlin1, Esd, Etfb, Fabp1, Fabp7, Fads2, Fahd1, Fasn, Fbp1, Fbxo9, Fetub, Fos, Ftcd, Fth1,
G0s2, G6pc1, Gadd45a, Gamt, Gbe1, Gc, Gcgr, Gck, Gclm, Glul, Grhpr, Grpel1, Gsta3, Gtf2b, Gucy1b2, Hao2, Hibadh, Hnrnpm, Hp, Hprt1, Hsd17b10, Hsd3b7, Hspa5, Hspa8, Hspe1,
Ibsp, Id2, Ier2, Il1a, Insig2, Ip6k1, Isca2, Itih4, Jun, Kank1, Kdelr2, Khk, Klf6, Kmo, Krcc1, Lactb2, Lamtor2, Ldhal1, LOC366772, Lrp1, Ltap1, Ltbp4, Lypla1, Map2k5, Mdh2,
Mfn2, Mgat4b, Mgmt, Mif, Mogs, Mpc1, Mrpl16, Mrpl21, Mrpl28, Mrpl30, Mrpl41, Mrpl53, Mrps23, Mrps33, Mrps7, Msmo1, Msrb1, Mtarc2, Mxd4, Naxd, Ndufa5, Ndufb5, Ndufb7, Ndufb8, Ndufv2,
Nfe2l2, Ninj1, Nit2, Nme2, Nomo1, Notch2, Nr1h3, Nrep, Nudt7, Oaf, Oplah, Osgin1, Pacc1, Pah, Park7, Pcbp1, Pdcd2, Pdia3, Pdia5, Pex5, Pfdn5, Phlda3, Plpp3, Pmvk, Pnrc1,
Pon1, Pon2, Pop5, Ppa1, Ppp1r3c, Prkd3, Prodh1, Prph, Psma4, Psma5, Psma6, Psmb3, Psmb4, Psme1, Pts, Pxmp2, Rab5if, Ran, Rarres2, Rbbp7, Rbis, Rbp1, Rcbtb2, RGD1565157, Rida,
Rnf130, Rpl10, Rpl12, Rpl23, Rpl32, Rpl35a, Rpl6, Rps10, Rps11, Rps15, Rps17, Rps19, Rps20, Rps3a, Rps6, Rps8, Rpsa, Rreb1, Samm50, Scp2, Sdf4, Selenof, Selenoh, Selenow, Serpina10,
Shmt2, Sigmar1, Slc19a2, Slc25a25, Slc25a30, Smap2, Snrnp25, Snrnp27, Snx5, Son, Sparc, Spp2, Ssna1, St3gal6, Stac3, Stt3b, Sub1, Sult1a1, Sult1e1, Swi5, Tacr1, Tbca, Tbce, Tfam, Tfrc,
Timm10, Timm8a1, Tm9sf2, Tmed7, Tmem14c, Tmem150a, Tmem183a, Tmem256, Tmpo, Tpt1, Trib1, Trim5, Tsc22d1, Tspan12, Tst, Tuba1b, Txn1, Tyrobp, Ubl3, Ugp2, Uqcc2, Uqcrh, Urah, Vegfa, Vim,
Vtn, Washc3, Wbp1l, Wbp2, Xpo7, Yipf1, Zfp36, Zfp36l1, Zfx

Gene set: Ethanol-3000 mg/kg in Saline-Rat-Liver-5d
